Gene list: AA-46-HS88_0.1uM
Species: Homo sapiens
Database: Harmonizome dataset NIBR DRUG-seq U2OS MoA Box Gene Expression Profiles
Description: Dose=0.1uM, Cilostamide, Phosphodiesterase III Inhibitors targeting PDE3A, PDE3B, ENPP3 (Novartis, 2753)
Link: https://pubchem.ncbi.nlm.nih.gov/compound/2753
Set type: drug perturbation
Association: gene-drug perturbation associations by differential expression of gene following drug perturbation
Measurement: gene expression by RNA-seq

Increased expression (2):
- MRPS11 (mitochondrial ribosomal protein S11)
- GAPDH (glyceraldehyde-3-phosphate dehydrogenase)

Decreased expression (1):
CAMK2N2
